GSE213588 10 V 0 TRAMETINIB HUMAN
Homo sapiens, Enrichr library RummaGEO DrugPerturbations 2025

Study: GSE213588
Set type: genes differentially expressed after treatment with a drug or compound
Resource: https://rummageo.com/

Up-regulated or higher (1317):
HLCS, PIGN, ANKRD54, NOP58, NBPF8, BTBD1, IVNS1ABP, BRD4, SAAL1, VPS36, CEP295, CLEC4F, NLE1, PARP6, TRPM3, TRMT10B, SLC16A5, ADGRB1, SNX25, SH3BP5L, SLC33A1, GPR108, XKR6, CABIN1, DIS3,
EPS15L1, AGAP9, PLAA, AP2A2, MAU2, SARS1, SRSF4, SERINC5, ATG2A, TMEM131, WDPCP, TRPV1, COPS5, IMPACT, KIAA0753, CCSER2, WDR73, CTBS, GON4L, BRD2, PMS1, VWA8, TINCR, COL6A2, NT5M,
CBR4, NBEA, ACAD10, TRMT13, RNF10, DHX35, AKAP7, DHX34, EIF4A2, FYRD1, TOM1, SIN3B, SCMH1, MUC20, DIS3L2, NOD1, CNIH3, PRKD1, TBC1D32, DNHD1, MTMR10, MMAB, PEA15, LRRK1, MMS19,
CENATAC, XRN1, ATP6V1B1, WHR1, GRIK5, PPP6R2, HPS5, FAM13B, GORAB, ZNF862, SEC61A2, RPS6KB2, PPM1H, ZNF197, SLC25A24, UEVLD, HMGXB3, DNAJB9, SETD4, HUS1, ABCD4, RFT1, TRA2B, CD55, DDX39A,
DCAF6, DNAJA4, UBR1, STRN4, NBPF10, OSBPL1A, CLSTN1, DCAKD, IL17RA, TBL2, LRRC27, PHC3, DCLK2, NBPF3, ZNG1E, HMBOX1, CLCN2, ARSK, NELFCD, MELTF, SLC16A6, MPPE1, HSF1, ZNF260, AK8,
NFRKB, CDH26, USP8, GPRC5A, MRS2, SLC15A4, APOBEC3G, CERS1, FCHO2, RGPD8, INPP5B, PLOD3, C10orf90, PDCD11, SLC35G1, RBSN, TDP2, KLC4, ARFGAP2, CARD16, EXOC1, TBC1D2B, MCRIP2, GUF1, CLHC1,
CDC16, GGPS1, SNED1, APTX, WDR11, MYSM1, GORASP1, HERC4, KANSL1, BMP1, WASHC4, DPP7, CLCN6, TXNRD3, EMC9, PRKCZ, ENTPD6, CNOT6, RHOT2, CCDC91, RAB4B, ANKRD30B, RANBP17, DELE1, NDRG1,
RPS6KA2, HFE, TIA1, OCA2, XPNPEP3, TNFRSF19, EGFL8, ALDH3B1, TMEM35B, RUFY2, ZDHHC11B, SLC38A1, NAPB, TXNL4B, ILKAP, CWF19L1, HOOK2, DPH5, METTL6, SMOX, BRD1, PARVA, VPS39, CUL9, NAA25,
MYH7B, GMIP, BOK, C9orf85, XPOT, PMS2, FBXL6, HNRNPH3, GOLGA6L9, GOLGA7, KCTD18, CCDC174, PRPF38B, AGAP3, SLC36A4, OARD1, TARS3, TSPYL2, KHDC4, PCNP, GPCPD1, CAV1, TSC22D3, HEXA, POLR2H,
HOMER3, SBNO2, PAQR7, PIGT, UGDH, RETREG3, EIF2B5, ABCC10, CNTROB, RPL10A, ITGB1BP1, FBF1, SRSF6, ARHGAP10, ZSWIM8, MANBA, PHKA2, ADPRS, D2HGDH, ITFG2, ANKMY1, CLASRP, HMG20B, ZNG1F, TASOR,
PTGR2, WDR19, RSRC2, RCAN1, AGA, ABCA1, LONP1, TRAPPC2L, TRPV2, ATG12, ACACB, MYH3, LOC102724560, NLRX1, CPNE5, THRAP3, TCERG1, CAMK2G, DNAH14, WDR35, DNASE1, PCCA, TRAPPC10, ANKLE2, RND3,
CCDC142, SERAC1, ZNF589, PAN3, RASA3, CEMIP, TSLIG3C, DPY19L3, UBXN4, ST3GAL4, FBXO38, CCNL1, SYMPK, ZNF213, ULK2, USP48, SELENOS, ATAD3B, TEX10, STAMBP, TMEM135, NKTR, DAGLA, SRSF10, PGGT1B,
HERPUD1, CEP290, TAF2, TYW1B, CEP164, PCMTD1, CMYA5, ADAMTS7, RWDD2B, SRRT, SEMA3B, SDCCAG8, NAA16, HLA-E, REXO4, DECR2, ZBTB49, EVC2, NOL8, USP19, CLTCL1, NSMF, PLXNC1, MTERF4, HECTD3,
NAGLU, BRD9, RUFY1, POMZP3, ADAM17, H2BC15, LMNB2, DGUOK, SLC9D1, CNTNAP3B, SLC1A3, VAX2, ABCB10, SETDB2, USP35, CLIP4, RIOK3, FBXO9, TOP3B, MMP17, TMEM134, TRPM1, DEAF1, KDM6A, ADPRM,
PPP4R3B, TMEM192, RALGAPA2, PDK4, MYNN, UFSP2, TTC13, TRADD, FAAP100, ACOT8, FAM86B1, SMC5, COX18, CRELD1, SFPQ, CXorf38, PRKAB2, SLC7A6OS, AUH, PRELID3A, RIMKLB, NQO2, RANBP3, MAN2B2, LPIN1,
CUL7, NDUFAF6, ZFAND1, NVL, FSD1L, GARNL3, AARSD1, GTF3C3, SUPT3H, DGKD, NBPF12, NPHP4, HECW1, ASAP3, TRNAU1AP, C6orf89, MVP, CHD1L, IGDCC4, NPEPPS, STK32A, ERAP2, PGAP1, TBCE, ADCY2,
PANX2, SPIDR, KLF2, EXTL1, EDEM2, STON1, SRBD1, KLHDC4, STK24, NAIP, KLHDC1, SURF1, ANPEP, HPS1, PRX, SLC67A1, SIAE, THUMPD2, HRK, ARHGEF2, PI4KA, TAMM41, UBP1, CTIF, RTCA,
AKAP17A, SLC9A8, CMTM3, TGDS, ERCC5, CCDC146, ELP2, UIMC1, SMURF2, PPP4R1, WARS1, MAPK8IP3, PIK3CA, TRIM16, TMEM94, SLC4A3, GNPAT, HR, SNRPA1, AKIP1, CATSPERE, MATR3, FBXO7, SREK1, PPIE,
RBL1, DUSP12, IQCB1, FREM1, AARS1, METTL8, BICD1, P2RX4, SHPRH, ACD, BBS4, OCLN, MXI1, ZDHHC7, LEMD2, SNX24, NPRL2, DNAAF9, NEMF, TTC12, KANSL2, CHFR, PRKRA, MRPL23, DDX19B,
NCDN, BROX, INTS8, SLC12A7, ITGB8, XPO4, CCDC157, EGF, ZNG1A, KDM3A, PIGO, SLC20A1, XYLB, AP4E1, SARM1, RAB44, RNF123, RINT1, DLGAP3, TMX3, SLC38A2, SUDS3, PIGG, CAAP1, MMP13,
SCARF2, TIMM44, SLC35H1, EML2, ARID4A, PTPN21, RHBDD3, KIAA0319L, EVA1C, PPP1R15A, MMP12, YAF2, ZFYVE27, USP9Y, VPS35L, SNX9, DENND5A, SAMHD1, CAMSAP1, LRSAM1, TPCN1, ZNF707, ZNF568, ACP6, MAGOHB,
ZNF517, TMEM62, CHMP4B, OSGIN1, SIK3, OGA, ZNF367, RBM43, LRRC28, E4F1, ZNF875, MECR, COX19, EFCAB6, SLC9B2, BRAF, USP6NL, BBS1, FBXW8, ACTN2, JAK2, CACNA1H, RGL3, DXO, ZMYM5,
KATNIP, PCIF1, UBFD1, PITHD1, NNT, FBXW4, YPEL2, LIAS, CDK5RAP2, ITGA3, UBA5, KDM5D, KIF7, ZNF276, CYTH3, GHDC, RETSAT, GUSB, RCHY1, FKBP15, RHBDD2, GALNS, DSCAM, PANK4, BAG1,
SLC9A5, GTPBP1, TOGARAM1, WRN, SART3, POLR3C, ZFAND2A, TTL, ANKRD36, FGGY, CYP27C1, PRPF3, UGGT2, ARSD, PMEPA1, SLMAP, RANBP10, CLPX, PPP1R21, METTL25B, MAFF, TMEM161B, NBEAL2, TRPC1, NAT9,
SETDB1, SZT2, SELENOI, BOD1, ALDH1L2, CIITA, SATB1, CACNB1, STOML1, VPS16, NPIPB5, TRNT1, CCNDBP1, SF3B1, NINL, PTPRM, PLEKHM2, YPEL5, TATDN2, INPP5K, VPS33B, ENO3, PANK2, SULT4A1, LINS1,
DDX46, DRC4, BORCS8-MEF2B, RRAGB, ZSCAN32, CYP1B1, EYA3, RUSF1, NUPR1, ST3GAL3, AKAP8, NBAS, TRMT44, RBMS2, SMCHD1, CSNK1D, FNBP4, KCTD9, WNK4, NOP56, FBXO31, ZZZ3, USP39, SLC7A11, SLC39A10,
SHARPIN, AP3M2, AGTPBP1, CREBRF, DYNC2I1, TBC1D23, ASNS, POFUT2, KANSL3, CIRBP, SNRNP48, NPIPB3, AGAP4, ABHD15, TRAPPC6B, ERCC2, TRA2A, WIPI1, SYCP2, LRIG2, UNC5CL, OGFOD2, DNAJC25, SH3TC1, SF3B3,
YIPF1, EAPP, MTRF1L, DLL3, LARS1, TPGS1, SUPT20H, PHF11, NT5C2, RIPK1, DMTF1, S100A13, ZDHHC17, TSNARE1, MAP3K6, PITPNM3, PYROXD1, PDSS2, TPP2, UBXN6, CLEC2D, HAUS2, DEPDC5, SH3YL1, PLD2,
BTN2A1, ADGRE2, ACER3, HEATR6, RASSF1, VPS8, CEP250, LUC7L, SMG7, RAD52, ST7L, HNRNPDL, ANKRD28, DENND6B, ATP13A1, KCNH1, SPATA6, NPHP3, ERMARD, PTBP2, TATDN1, SLC18B1, IFT122, ZNF550, DDIT3,
JAG1, TANGO2, EPS15, ACAD8, FBXO41, ZNF333, CARS1, NUP88, GAK, SELENOO, PLXNA3, ADAMTSL5, NT5C, PTPRH, STK11IP, MEAK7, TCF25, SLC6A9, ABRAXAS1, WHAMM, GOLGA6L4, PATL1, SLC44A3, AZIN2, MRM1,
RHOB, WDR55, EFL1, PLXNB1, TRIM4, RAB3GAP2, SLC4A7, MX2, SMPD2, MTO1, SUGP1, HELQ, CHTOP, FAM193A, DNAJC7, FARP2, POLGARF, MUC5B, ANKRD13A, CA5B, WWP2, CCDC66, PDE10A, NUBPL, IGF2BP2,
MAN2A1, COG1, XPC, SLC6A6, ANKMY2, IPO8, NADK, YPEL4, RARS2, PTPRU, CDK20, CCNB1IP1, ZC3H6, AP5Z1, SPG11, PRKAB1, SEC24D, RBM34, VAPB, MORC3, CES2, HSCB, NSUN4, GPHRA, RALGAPA1,
DPP9, USP25, VILL, HDAC11, SNX6, C6orf62, TTC38, GARS1, PHF1, DUSP28, FBXL2, CUL5, REXO5, RNASEL, SLC12A4, C1orf54, AP1G2, DNAJB14, IRAK4, ODAD4, ST6GALNAC2, ABHD4, SNX5, MAP3K14, SRSF7,
SPATA17, CLDN15, ZNG1B, BBC3, NBPF1, TASP1, HINFP, WASF3, ROBO2, HNRNPH1, ST6GALNAC6, TBC1D3L, QPCTL, C8orf33, MRI1, LPCAT2, ACTR5, RBM39, ZDHHC6, TRPM4, AP3S2, SCFD1, DDX41, CPT1B, IGF2BP3,
ANKRD13D, BRF2, TOE1, ARSG, YIPF4, TCTA, ADAM9, ICE2, DACT1, U2AF1L4, DDX55, CEP89, HTRA2, ZC3H7A, CBARP, LNX1, ATP6V0A1, FAXDC2, BMF, KLF4, AMMECR1L, DHX58, ADGRG6, SEC63, DOP1B,
MTG2, SCYL3, UBAP2, NGRN, KCNIP3, CEP63, RMP64, NUDT9, TRIB3, GGT7, ZNF326, ARRDC3, RAD51D, ZNF335, PNPLA3, SMG9, SCAPER, RXRG, DCUN1D2, ZCWPW1, GABARAPL1, DPH7, SLC44A2, TNKS, DAB2,
DHX9, DPP8, SPATA22, TMEM268, DDX56, STX1A, USP40, FBXO32, TACR1, RB1CC1, PRMT9, POMT2, WASHC2C, PPP3CC, SLC38A7, MXD4, PMM2, FKBP7, CPT1A, IL12RB2, H2AC6, PDRG1, TAPBPL, PDPK1, UTY,
PBX4, RASA2, THADA, CARS2, RCOR3, NBPF11, RBMS3, TTC7A, KYAT3, FMO4, GPN2, PRR3, KCTD7, DOCK5, MAPKAPK5, SIRT5, TRMT61A, CEP83, MYBBP1A, HNRNPLL, AARS2, SMG5, SLC27A1, SRRM1, SNX27,
TTC21A, FCSK, SFSWAP, RELL2, CORO7-PAM16, ZNF638, IFRD1, TMEM222, PLXNB2, ARFRP1, MPP3, GALK2, WASHC2A, AHRR, C4B, BTN3A2, YARS1, MFSD8, UBR2, APLF, PRDM7, TTC3, LETMD1, RPS6KB1, PRKD2,
PITPNM1, EIF4E3, FBXL20, SLC35B1, CRCP, TXNDC11, CARM1, DIS3L, PABPC4, EVC, MBTD1, AFG2B, GFM2, EPC1, COG3, NOP14, ITIH5, FAM185A, PNPLA6, PIBF1, DNAJC2, SELENOW, GADD45B, NOL3, ZNF282,
CC2D1B, DCLRE1C, RNF121, PIK3C3, TBX19, SEMA3C, PHTF1, RAB5A, WDR26, TMEM67, VAMP4, DAPK1, NARS2, UBXN2B, GPATCH8, SFXN3, ATG4D, KCTD10, TRMU, DUS3L, DENND4A, SERPINA2, LRRC37A2, UPP1, TNPO3,
KDM6B, COG5, PTCD2, INTS4, RABGGTB, POLK, ACSF2, ABCA5, CACTIN, EIF5, FLOT2, AHI1, ATAD2B, SRSF3, NOL6, CSPP1, MUS81, WDR62, CHKA, TADA2A, B3GALNT2, HRAS, PRPF39, PEX7, ODR4,
INVS, TRPM7, SORBS2, TUT7, HIBADH, RBM4, MTMR14, ZDHHC3, DNAJB2, MCEE, TBCK, WBP1, CSNK1G1, EPS8L1, NEK10, IFT74, HACE1, NUP214, CLK4, IFT172, CNTNAP3, LOX, TRIM46, RBM14-RBM4, SORCS1,
DTD1, MGAT5B, ERN1, TFE3, MAP2K5, VPS11, ACTR3B, FAM133B, PAXBP1, SENP7, SHMT2, HEATR4, PTCD1, PIH1D1, NAALADL2, CHKB, CNPPD1, SCG2, DLST, FYCO1, KPNA4, ISG20, WDR59, DDX60L, TEP1,
SEZ6L2, POLM, INPP5F, NISCH, COQ8A, PDE8A, NOTCH2NLC, MLH1, MFSD12, NEK8, TBC1D19, NPIPB12, VCPKMT, NEURL4, TOMM34, RBM10, TRIT1, UFD1, ARMH3, KRTAP11-1, SLC35E2B, PIAS3, NDUFAF5, RAVER2, AVL9,
PARL, FNTA, CRIM1, GAD1, YTHDC1, SSH3, MATK, INTS13, SETD6, ABCA3, STK16, FBXW5, INTS10, KLHL17, NUDT16L1, KDM2A, ACAA1, MED10, EMP1, FAM149B1, SLC4A5, YTHDC2, ALS2, BPHL, CFAP61,
ADCK5, PCNX3, ARB2A, OPLAH, MTRR, PDIA5, ENTPD5, COLQ, MSTO1, TTLL10, MIA3, FAM193B, PCNX2, PCSK7, SRGAP2B, CRYAB, SF1, KDM4C, TMOD1, PITPNM2, TUBG2, SNAPC4, SAFB2, ZNF621, DZIP1L,
CCDC30, CAPN10, CYP20A1, LRRC37A3, ING3, INO80, DDX42, BCKDHA, NAA35, DRG2, SIM2, C1orf50, PPOX, KLF6, PIK3CB, TRAPPC8, NR4A2, CCDC40, ZNG1C, COQ6, AGO3, RBM18, MAN2A2, ANKRD23, IKBKB,
CRYZL1, CNNM3, UTP14A, VSIG2, IGHMBP2, TSNAX, ZNF383, IARS1, BBS5, NT5C3A, NPIPB4, TXNRD2, BBS2, LARP1B, HIRA, DNAI4, CFLAR, DUS4L, MBD4, TYW5, LRRC37B, POGLUT1, CCDC25, GCFC2, UHRF2,
TPCN2, USP36, WASHC1, TMEM260, GABBR1, VIPAS39, TSEN2, RPL22L1, MROH1, PCGF6, KDM7A, MLLT10, BTN2A2, DHRS12, USP53, TNPO2, COQ8B, TTC19, KMT2E, SCAF1, TRIM37, AKT3, SLC22A15, KCMF1, TMEM167B,
TAF1D, RNF31, TOP6BL, CDKN2AIP, ATP9B, DPY19L4, WDR83, CEP95, SYNJ1, DHDDS, DENND3, NEK9, CNTNAP4, CDK16, ABHD11, METTL22, AGO4, TESK2, NR1D1, ZNF185, MTHFD1L, ATP2C1, METTL25, CHD6, SARNP,
ANKS3, DCAF17, ATF4, SLC13A3, TFEB, ZFP41, FASTKD4, PYGB, CYP39A1, SLC1A4, SPDYE18, MARS1, PRKRIP1, CC2D2A, AZIN1, CORIN, DAGLB, POLR2J3, SYNGAP1, USP15, TBCEL, POLL, LRCH3, CCPG1, CNPY3,
SDR39U1, SLC35D2, TRIM66, NPIPB11, CCDC57, EFHC1, CAMKK1, MRRF, FBXO44, DNMT3A, ERCC6L2, SP140L, FAM78B, TNK2, PLCB4, METTL2B, P3H1

Down-regulated or lower (1671):
LSM2, SELENBP1, ERAL1, AGPAT1, AUNIP, POLDIP2, SET, TOMM40, PCDHB11, RNF128, POMP, NCAPD2, SENP3, PABPC1, MZT1, RAB26, RPP21, CHTF18, C1QL1, NOL4L, GRWD1, ABCD1, MRPL57, TENT5C, SEPTIN2,
PRR12, REPIN1, RABIF, SLAMF7, ANAPC11, CBR3, SRRM5, C5orf34, PRPF19, PRSS21, CHAC2, RAB9B, TSPAN3, CENPA, SLC35B2, PKLR, METTL9, SHCBP1, NAB1, HMGB2, LAMP1, RAD51AP1, H3-3B, PLK2, PABPN1,
TCEAL6, NFATC2IP, WFDC1, PKP1, PRIMA1, ARPC2, ASB2, ADI1, GRK2, SMPD1, GMPS, SFXN1, LRRC57, COPS6, CTSC, GNG10, THAP5, GABPB1, IMPDH2, ROPN1, SGO1, TCEA1, SLC2A1, C1QBP, F11R,
CHSY1, DRAP1, CEP78, COPRS, ERCC6L, RPUSD1, CDCA8, MRPL46, DHCR7, STX10, BTBD3, CPSF7, PKN2, PRDX2, EIF5AL1, HSDL1, UBTD1, CUTA, SCGB1D1, EPOP, NES, AKT2, LURAP1, PPM1G, FOSL1,
SMC3, PHF10, E2F2, CSTF2T, ADGRG1, BCAP29, ZNF85, UBE2N, PRDX3, STARD7, TMUB1, C1QTNF6, SF3A3, HNRNPF, GFOD1, CD82, GPR19, TPX2, BOLA3, DNMT3B, TICRR, DPEP3, ETV5, GNPDA1, KPNA3,
GFM1, BIRC5, ZBED5, ENG, TMEM201, POLD1, AGK, PLS1, DCAF7, MAX, SCRT1, ID1, KIF4A, CLINT1, ZNF664, DYNLL1, YTHDF2, LIMD1, PSMB4, SEPTIN7, RPSA, PDHX, TARDBP, PIMREG, DIDO1,
BCL2L12, CBX2, STK39, TXNDC12, CDC42SE1, C2orf69, CYP51A1, LCP2, PDCD7, MRPL19, DCTPP1, CCSAP, TNFRSF13C, HMGCS1, MRPS9, MAPRE1, GOT2, PHF7, SVIP, KIF18B, UBE2T, CACNG5, PLK4, MLXIPL, NDUFAF3,
ARID3B, SPC24, LZTS2, GABPB2, VPS26A, DONSON, WDR82, JPT2, PRADC1, FANCI, FANCD2, DBF4, SMARCB1, APEX1, POLR3G, UBTD2, INTS5, COX7C, HPS4, SOAT1, BOP1, YWHAB, TSPAN14, NIF3L1, PALM2AKAP2,
MAPRE2, LLGL1, YTHDF1, SHISAL1, UBR7, CHCHD3, RGS19, MSANTD4, BAG6, BORCS8, SUMO1, BCAR1, NEMP1, SDC4, TUBB, HSD17B10, CEP85, DEPDC1, FAM199X, RASSF3, SND1, VPS72, MTBP, HSPA2, HIRIP3,
PFAS, ETV4, RAB1B, NDUFC2, PRPS2, PAK4, DUT, KIFC1, CFAP20, CDC25A, ARHGEF16, TAX1BP3, SLC37A4, DPYSL4, RBBP6, SDHB, ZNRF1, ADAT1, DNAJB11, NCOA4, COX16, RER1, ZBTB21, VPS4A, TUBA8,
ELP5, ELOVL2, TUBA1B, PAQR8, THOC6, OSBPL8, MRPL51, ARL6IP1, B2M, ACLY, CCND1, PRXL2A, COX8A, C3orf38, ESCO2, DSCC1, GAS2L1, ARHGDIA, SEPTIN3, VDAC3, STMN1, SLC2A4RG, RHNO1, TIPE1, PTGFRN,
EEIG2, GAPDH, FOXM1, CTSD, CDC45, ACTA2, PMF1-BGLAP, KBTBD8, FZD5, NGFR, TXNDC17, COMMD4, ATAD2, EIF2S3, MFF, FXYD7, GRID2, CMTM6, CHST14, ERFE, NUDT1, UCN2, LYPLA1, CNN3, PARP9,
CCDC51, PXMP4, PRKCSH, ZNF281, CENPO, BDH1, FAABTP, DAB2IP, SQLE, BEX3, DPY19L1, TNS2, NFYA, ENO2, UBE2E3, TRIM45, IRF1, SLBP, DBR1, LSM8, SSU72, SNRPA, ELOVL5, SRSF9, TMBIM6,
TMEM121, INSIG1, NARS1, ATP5MC3, PDIK1L, VBP1, SMC1A, B3GLCT, HMGB3, GAS2L3, SMARCA4, AGRN, TOP1, CENPN, RAB23, LDHB, UXS1, CCNA2, DNM2, HAS2, KIAA0232, NPPC, SAMM50, MRPL35, TMEM263,
ANKRD40, TPD52L1, H2AX, ZMAT3, FAM111A, CDCA2, SUMO2, PAFAH1B3, RIOX1, AIFM1, POC1A, E2F1, SH3GL1, NUDC, CMTM7, MFSD2A, ZCRB1, PLEKHB2, TMED2, CORO2B, EFR3A, GLMP, ARPC1A, KIF2C, USP1,
PFDN2, IFI16, TOMM22, ZFP36L1, MRPL41, OTUB1, EXOSC9, NOL7, MRPL50, UXT, RTN4IP1, RB1, LAMP2, PKM, SYAP1, NCAPH2, PRR13, CCNB2, MDC1, LDLR, IL6R, KCNJ12, ALDH1A1, SPCS3, TYMS,
SOCS4, MTPN, WBP11, CKB, NEDD1, DIRAS1, POP5, KBTBD2, PDE12, C11orf24, CDCA4, PPP1CC, CCDC34, CDCA7, CENPI, ETF1, SLC25A5, ZNF174, ARL2BP, PRPF38B, MCCC2, CDC25C, SKA1, MYBL2, SLC16A1,
GTPBP4, ACTR2, NAP1L5, UBE2K, RAB1A, VOPP1, B4GALT6, RBM15, SDCBP, MPZ, PLEKHA4, MRTFA, CD63, SUN2, SKA3, DUSP15, PPP3R1, OSTM1, KNSTRN, BTG3, CHAF1B, HSPD1, MCM6, APOBEC3C, SAPCD2,
CKS2, TMX1, CCNJ, SLX4, LRFN1, PLP1, PTTG1, BSG, ZNF850, TIMM8A, MED25, MAGOHB, SIRPA, RNASE1, UQCRFS1, SNPH, PLEKHA2, ATP7A, GDF11, RPS6KA3, DCXR, BCAM, TSPAN7, CEP55, MRPL34,
SELENOT, PGP, RCC2, PAICS, MSMO1, RMI2, SF3B4, TPGS2, ZNF714, POLR1A, SDHAF3, ARLN, HMGA1, MAP1S, CKS1B, MRPL30, CISD2, RCCD1, OSGIN2, SMARCD2, CKAP5, EFHD1, PXDN, GINS2, PELI3,
TAF9B, SH3D19, ANKRD50, LRIG1, PHF19, CTNNBIP1, PCYOX1L, PRRT4, LDLRAD3, RIMS4, ATP5F1B, TRAF4, ACTN1, TROAP, CALU, MLF2, ALAS1, PSIP1, SETD1A, MTHFD1, CYB5R3, RRAGD, OLFM1, ANKRD46, NAA50,
POLR2J, MAPK8IP1, PLK1, BAG5, CTNNB1, CST1, TMEM51, GPD2, HNRNPUL1, PARD6G, UHRF1, RPL39L, KIF26A, RIPOR2, ACSL4, S1PR3, CCNE2, HNRNPA1, ERG28, AKR7A2, ZWILCH, AP2S1, DGCR8, LDHA, ACTL6A,
CHML, SLC25A4, IDI1, PIP4P1, TWF1, PIF1, FBXW11, TADA3, TTF2, CSE1L, POLR3K, PI4KB, FN3KRP, RPP25L, GEMIN7, GM2A, MOB1A, MRPL4, CGGBP1, CDK4, ANXA5, RAVER1, VKORC1, PPP1R18, NDUFB9,
HIGD1A, IL1RAP, CKAP2L, PPIL1, CD68, FDPS, CDIP1, NUP58, NMU, LDLRAP1, DARS2, ZFP36L2, CDK1, ASB9, AP2M1, LOC112694756, TOR3A, MTFR2, PSME3, PGRMC1, SNAI1, RARA, DTL, PTGES3, C21orf91,
RRP1B, NDUFB6, MAP7D2, TSFM, GTF3C6, ETS1, SUV39H2, NRM, TWSG1, ARSI, LGALS3BP, RADX, NCAPG2, IER5, MXD3, AURKA, PSMA4, BCKDK, KDELR2, ELOC, CENPW, ESRP1, CDKN3, RPS2, AP2A1,
GRINA, KANK2, ANP32E, NACC1, KHSRP, TMEM14A, ZNF503, SCML4, NCAPH, FAM3C, MCM10, SLC31A1, PCLAF, KIF11, DNASE2B, CCT5, RNF11, CHUK, G3BP1, RBPMS2, THAP11, CDKN2C, INAVA, PPP1CB, JPT1,
CDCA3, MACROH2A2, GTSE1, BRD7, PRDX1, S100PBP, DIAPH1, HAT1, CPM, BANF1, MCM7, LOXL4, CCND3, SOCS6, HMCES, ARPC5, YWHAE, TEX30, LAPTM4B, C5orf15, RRM2, KANSL1, CMSS1, PRPS1L1, NPTXR,
MLXIP, SV2A, GPAA1, TRIM11, GPC3, DCK, ZNF703, SNRPE, TUBG1, TAF7L, PCDH7, DDIAS, GNAS, PABIR1, TMPO, CCDC8, RFC5, GABARAP, RAD18, PRNP, CCDC85C, RMND5A, BUB1, TP73, UBQLN2,
REEP4, ASPM, TMEM107, DYNC2I2, CALM3, COX5A, SLC35B4, RAI1, NUP50, ACSBG1, NDC80, DTWD2, PIGY, NDUFA8, TENT5A, PLPPR2, WDR76, HNRNPAB, GIPC3, FAM53C, ISOC1, RAD21, RBM15B, SPICE1, MT2A,
SEPTIN8, NECTIN1, ZNF367, DCAF16, NRGN, SPON2, SYPL1, CCDC28B, SLC25A3, FBL, CCNF, SMAP2, TMEM167A, BAX, MRPL42, MSI2, ZFP91, FZR1, ADRM1, GGNBP2, MRPS26, PRAG1, MRPL20, PAQR4, PHTF2,
EEF1D, FEM1B, LYSET, TAPBP, THOP1, ACTN4, CDT1, PTPN1, NUP43, CABLES2, GINS4, CMPK1, MTCH2, GNPNAT1, CDC20, INCENP, TAF5L, GSN, STX3, LCMT2, CDC6, ATP5MG, SAP18, ZCCHC24, FMNL3,
RAB3A, CCT6A, CPOX, WLS, PRRC2A, CIZ1, MIIP, RMI1, CITED1, SSX2IP, PTPRJ, DUS1L, ASAH1, ZNF672, THAP10, STX7, B4GAT1, LETM1, SSRP1, VIM, ARHGAP11A, DCLRE1A, LSM14B, SLC25A11, EFNA2,
XRCC2, ERGIC1, ZCCHC3, SRC, ALDH1B1, PGK1, ZNF207, NEURL1B, HPRT1, EXO1, ANAPC15, ZMYM3, TSPAN10, INIP, AK1, SRMS, DPF2, DNMT1, GDPGP1, NCALD, KIF20B, OAT, H1-2, PFN1, UBE2V1,
KBTBD6, HNRNPK, SDHC, MAZ, SLCO4A1, GATA4, ABHD10, GNAZ, NHSL3, JUP, MDH2, BUB3, XRCC6, PTBP3, C11orf58, FZD6, NSDHL, PSMB2, B3GNT5, DPP3, TUBB4B, ALDOC, CDCA5, CLNS1A, ZNF513,
HNRNPD, NOCT, CMIP, COL1A2, SH3BP1, HTRA1, PIGK, NDUFAF8, PSMA6, RABL6, CYBA, GNG7, SYNGR1, GPR3, PPP1R14C, SETD1B, TTPAL, FOXRED2, HEY1, TRIM25, SH3BGRL, ZNF100, RTN4RL1, ACTR3, HELLS,
FZD1, DMBX1, RNASEH2C, TELO2, CDC42, PPP1R10, TFRC, E2F4, NPTX2, CLPTM1, CHST6, SAR1B, RAB31, MOGS, DPYSL5, CTPS1, CENPE, SNRPD2, ZNF680, FAM217B, ZNF700, TMEM33, RGS16, GMNN, C9orf40,
TACC3, ID2, RARB, CAPN15, PARP1, CENPQ, RAP2B, ECT2, E2F7, NHERF1, GIPC1, NUP62, MSL3B, TIMELESS, FUT8, CACYBP, AURKB, COX4I1, ENO1, M6PR, DCPH1, TUBA1C, STEAP1B, SESN3, MKI67,
NME4, TTYH3, SCAMP2, TMEM123, LUM, SEPTIN11, THAP8, SLC11A2, RTL8C, ARHGEF3, SLC25A25, PYCARD, HMGCR, MND1, CDC50A, RECQL, FAF2, TMEM97, BUD13, BLM, TPI1, LIN54, SUB1, DDX18, CIP2A,
UBE2C, RANBP1, CLSPN, G3BP2, GNB1L, SMC4, SMIM15, MRM2, SAP130, GNA12, NIP7, UTP15, SNX10, YWHAQ, ZNF865, FAM110A, PEPD, PRPF38A, MAGEF1, HNRNPA3, ZBTB39, RFX2, RAD54L, CLDND1, SCAF4,
MAGED1, SNRPC, ADORA1, ZNF114, ARHGAP17, GPC1, CENPX, GPSM2, IDH1, EGFL7, ZIK1, SOAT2, CMC2, GLO1, DUSP7, GTF2F1, PDHB, EME1, BNIP3, RAD23B, KRT10, DEGS1, STEAP3, OCRL, ICMT,
MDH1, TFAM, USP51, STOML2, ARPC5L, VAMP3, C1D, EPHX1, RELT, IARS2, UNG, SEPTIN9, MEA1, RPS26, NDC1, SOX4, DEK, NFYC, CHERP, KPNA2, METRN, RELL1, HADHB, MTSS1, ALDH16A1,
PBK, KLF10, NAP1L4, MICOS10, DCAF15, CAPZB, XRCC5, SAMD1, CENPK, OGFRL1, CBX1, HSPB6, PYDC1, ARMC1, ITGB1, DYNLL2, ZNF678, STOM, PTMS, UMAD1, TTI1, FIGNL1, YWHAZ, SPDL1, ISYNA1,
CHAF1A, EID1, ATP6AP2, LOC102724023, CAPRIN1, PKNOX2, NONO, CXXC1, RNASEH2A, ARMC6, LMNB1, NEU3, ARL2, MMACHC, MAD2L1, ARF6, PGM1, LYAR, GPR85, U2SURP, NDE1, PHF23, HS2ST1, PKMYT1, RHOQ,
SYTL2, ZWINT, CENPL, CALM1, SYNJ2BP, OPA3, NCAPG, UGP2, ZFAND6, FTH1, SKA2, MSH6, FABP5, PRCP, RACGAP1, SRPK1, TYW2, GAREM2, PCNA, ARID5B, SNRNP25, ZNF592, B4GALT5, MPLKIP, SMIM12,
ATP13A3, ATP7B, TMEM229B, MRPL37, CAND1, SNW1, LONP1, NCEH1, TRAF3IP2, IGFBPL1, RAB29, KIF20A, INTS14, ILF2, TMEM98, DYRK2, MSH2, LBR, ANLN, ATP5MC1, SLC5A6, DNAJC5, F8A1, OPRD1, UBA1,
CTDNEP1, FASN, HYLS1, CISH, PI15, RAB33B, SDC3, TOMM5, TSC22D4, TSEN34, NME1, ANKRD44, CCNG1, LDHD, C14orf119, FOXD3, FBLN7, MZT2B, TSKU, C4orf46, E2F3, SLC25A39, SPC25, CD70, CSNK2B,
PGAM4, ZNF43, PA2G4, VDAC1, SLC43A3, KCND1, TMEM164, PARK7, MAML1, SCML2, NEK7, NDFIP2, UBE2S, ITM2C, PRMT2IP, HEXB, HMGN1, PTMA, POLD2, BHLHE40, KIF14, RCAN2, HNRNPR, COPS8, CBX3,
NDUFB4, PLAGL2, NASP, GEMIN4, S100B, GPS1, TRIP13, C12orf75, KIT, CREG1, NDUFS6, FSTL1, PPM1F, IST1, SPATA2, COA4, NECTIN2, RFC4, DTYMK, GJB1, RPL23A, TMED4, EIF4H, RNF4, CENPF,
TLCD3A, PPP2R5D, CPSF6, RPS6KA1, EXOSC3, RAB5C, SPTSSA, RFC3, PDP2, PAFAH1B2, POLR2F, KCNG3, EIF4EBP2, PDHA1, PLEKHB1, RPA3, CDK5R1, GPM6B, KIAA0930, IGFBP2, GSK3A, RBM12B, H2AZ2, LAMTOR5, NUSAP1,
MIS18A, PPA1, CCDC134, FXYD5, GLTP, PLEKHG2, CYCS, MEX3D, OIP5, RNF26, ASF1B, RRM1, AKR1B1, APEX2, TUBB4A, DPYSL3, HROB, SPCS2, PPM1K, PHAX, ATP5MC2, MELK, ADISSP, COA6, TSLIG3B,
SNX12, TCEAL9, NUDT21, SEC61A1, LIN52, TMEM109, ARF3, TRIM26, CSK, DHFR, CCDC85B, BCAN, NDUFS7, FKBPL, SRSF1, ITPRIPL1, ZCCHC10, LRR1, SNN, ATP5IF1, RCC1, PRDX5, CRB1, MED4, DNAJA1,
SNCA, SCOC, TUFM, WEE1, NUF2, PPP6C, BUB1B, JKAMP, SLC7A8, RUSC1, FKBP5, LHX2, MACROH2A1, SSR1, DEPDC1B, MRPL12, ACP5, RBM22, NDRG3, CNOT9, FSCN1, DLGAP5, PEX2, ATP6V1A, WTAP,
SMIM44, ENC1, SDC1, FLRT1, CHEK1, MMP8, SACK1D, PRR11, RBM14-RBM4, NEK2, ADCY8, TTK, NAP1L1, PGM2, GAPDHS, TCF19, GBE1, PSMA2, SF3B2, SPRTN, GOLM1, RECQL4, MLANA, MTERF2, MCM5,
EPB41L1, EPHB3, BRI3BP, HIPK1, SPPL2A, EIF5A2, SH3PXD2A, KIF18A, PHF8, MAD2L2, NDUFA2, IFT25, RTRAF, CBX5, EIF2S1, YBX1, IDH3G, GCSH, COPS9, PCBP1, HIF1A, PAF1, PSMD2, PDF, SCARA3,
CX3CL1, MLLT1, MICB, WDR3, NUDT8, PTDSS1, LSM3, VANGL1, HAGH, C21orf58, SYDE1, TMEM106B, RNPS1, CMTM4, ERH, TAGLN2, NUCKS1, ABHD2, CDCA7L, COL15A1, XTBD1, GPN3, TMED7, GPR143, SNCB,
ARL6IP6, PRKCA, RANBP6, TMEM106C, PLAT, RBBP7, RTL8B, HDGFL2, MOB4, PTK7, ORC6, RHEB, CBX6, ANP32A, LRRN4CL, NCAPD3, GON7, CRISPLD1, COPZ1, RADIL, KIF22, TRIB1, ID3, TOP2A, HMMR,
MRPS16, TAF10, SUPT7L, PYURF, VMA21, PHLDA2, EPHA2, POLR1F, GYPC, PER2, TRAP1, HMGB1, FKBP1A, MSANTD3, STMN3, MUC7, EEF1E1, C18orf54, SUCNR1, H2AZ1, CCP110, CD59, PHGDH, DNAJC30, MTNAP1,
NUP210, PRG2, PSRC1, TMEM170A, EGLN1, NDUFB8, PALB2, ZNF639, RAB11A, PDCD6, USF1, THAP4, HMGXB4, MCM4, ATP5PD, LAGE3, SLC39A8, RIMBP3, MPG, EMC6, GSTCD, CSTF2, PSMC2, GINS3, GGH,
SLC25A10, FBLN1, CCNE1, RPS27A, GNB1, LOXL2, ACOT7, SERBP1, ATMIN, TXLNA, ZBED4, LRRC58, TAF3, NT5DC2, CHCHD2, MCM3, TENT5B, RAB21, LCTL, MEX3C, HADH, ZNF574, KLHL15, CD81, APLP1,
RBM12, MICOS10-NBL1, DSN1, RRAD, PRIM1, MAT2A, HSPA14, CDC25B, VANGL2, SLC29A1, TLNRD1, SLC40A1, IDH2, RBX1, SLC35A4, BARD1, TRIM28, PRKAR1A, AKT1, DCLRE1B, GSR, AHDC1, EIF1AX, SPAG5, CYP3A5,
JADE3, SYNCRIP, KIAA1586, PDZD2, MSRB1, ATP6V1G1, COL9A3, MRFAP1, CSNK1A1, NUDT4, GINS1, PCBP2, CNTD1, DIAPH3, CYB5A, MMP15, ZBTB8B, SUV39H1, NXT1, ESPL1, HNRNPA0, FEN1, TEDC2, CDKN2D, SYNPO2L,
RAB7A, SNAI2, CEP97, DNAJC9, HMGN3, EDF1, EI24, NDUFB11, DVL2, H2BC12, EPHB2, CKAP2, NFKBIA, HACD2, SF3A1, ATN1, ARG2, MAPK1IP1L, HNRNPU, DHCR24, ERO1A, APOC1, TIMP2, POLR2K, ZNF652,
SEC22B, PSMG1, PPP1CA, LMNB2, PMPCA, PDE7A, ANXA6, P2RX7, ARPP19, TRIB2, NACAD, CERK, FGFR1OP2, ARHGAP19, TFDP1, ZNF107, EPN1, SPSB1, RHOA, RING1, SNRPF, TMEM255A, ELAVL1, POP7, POLR2L,
CBFB, FXYD3, FGD1, MRPS11, ANKS1A, FBXO43, BCCIP, SH3KBP1, TENT4A, MRPS24, CC2D1A, RAN, ATP1B3, CTSV, PNRC2, SHMT1, ECI2, MACIR, MIS12, ATP6V1B2, LSM5, KNTC1, BCL9, STARD8, TECR,
HPDL, MARCKSL1, POTEF, CRY1, PRPSAP1, TCF7, POLR1G, ZNF275, PHB1, RAB14, SOX13, ING3, EIF4E, MAT2B, PSMD10, EIF4A3, NYNRIN, EDC3, FBXO45, SCD5, DGAT1, RBM8A, NPR2, STXBP1, LYRM7,
HJURP, MED14, MMP14, PRC1, ASRGL1, SGO2, MYL9, SYNPO, HASPIN, PPIF, RAB15, ATP6V0C, ARAF, SRP9, FKBP3, CALM2, IGSF8, CHAMP1, RBBP4, CCNB1, PPP2R1A, KIF23, DBI, TK1, CYB5B,
MRPS18A, DACT3, HAUS8, CDK2, TBCC, BRIP1, PDXP, ZNF800, TIPIN, EMILIN3, URB2, MYBL1, BTG2, CTCF, CNPY2, GPX4, ZNF770, MRPL14, FDFT1, CENPH, HMGN2
